# CPC006 HT29 6H-BRD-A31107743-0.09

Organism: Homo sapiens
Source: Enrichr library LINCS L1000 Chem Pert
Set type: genes differentially expressed after treatment with a drug or compound
Resource: https://clue.io/

Up-regulated or higher (27):
ACTN2, ADCY9, ADH5, ASRGL1, BCL6, BCR, C5, CCL25, CNTN1, CORIN, DSG2, ENSA, EPN2, ERC2, FRS3, PLS1, PODXL, RFPL2, RFX1, RPA2, SLC22A1, SLC30A10, SOD2, SPINK2, SQLE,
SRC, VAV3

Down-regulated or lower (6):
- DYRK1B (dual specificity tyrosine phosphorylation regulated kinase 1B)
- HADHA (hydroxyacyl-CoA dehydrogenase trifunctional multienzyme complex subunit alpha)
- KAT8 (lysine acetyltransferase 8)
- GAP43 (growth associated protein 43)
- CCL5 (C-C motif chemokine ligand 5)
- ALX3 (ALX homeobox 3)
